Gene list: CPC006 NOMO1 6H-ag14361-25.0
Species: Homo sapiens
Database: Enrichr library LINCS L1000 Chem Pert
Set type: genes differentially expressed after treatment with a drug or compound
Resource: https://clue.io/

Up-regulated or higher (142):
WWC2, KIF22, NR3C2, NPAS2, CTSZ, CTSS, DTX2, LMX1B, USP19, ENPP1, NBR1, NALF1, WFDC8, COIL, IDH3B, NOS2, ZCCHC24, PPIA, ID3, KAT8, PRR14, P2RY2, IFT81, AKIRIN2-AS1, PPP6R1,
TCF3, RBCK1, RENBP, NPAS1, IER3IP1, COPS7B, AKTIP, MPP3, CTNNAL1, P2RY14, ICAM1, HAVCR1, SNX11, CHD8, FRZB, ATP2A3, CDHR1, IDH1, ITPR1, TGFBR2, DMWD, CEP68, AMDHD2, MEAK7, IL17RC,
PRKG1, PLCE1, IFNW1, ST8SIA3, IDH3A, AFF1, CALHM2, IL22RA1, RASA1, SLC27A3, IQCH, ENSA, KDM4A, FAM149B1, SMC3, ENDOU, KRT38, RACGAP1, YRDC, DDX28, ASAP2, HUNK, KRT19P2, AKR1A1, CAPG,
HBB, MAP2K2, MEIS3P1, ABCC8, ZKSCAN4, TCF12, TM6SF1, TBC1D1, TBX10, HSPG2, ATXN2L, PCMT1, MT1G, SYNRG, SEC63, PAX4, MIA2, ARL2BP, NRP1, NRXN2, NOX4, KLHL20, CDC14B, MTMR7, AGER,
NCR3, KCNK5, TM9SF1, MARS1, COCH, ITGA8, CEP76, ITCH, FTSJ1, ADAMTS8, ZNF780B, ID4, NASP, CCL17, POU3F2, ZBTB24, TMPRSS3, PPFIBP2, CLU, ATP2B1, ATP6V0A1, FERMT2, CADM4, LILRB3, TAF6,
IGHM, KIAA0509, NFIB, DCAF11, ITGB5, AKAP13, CTBP2, HUS1, IQCK, HNRNPA3, ALMS1, COPZ1, CPD, EXT1, PATJ, PIGF, OR10J1

Down-regulated or lower (94):
ACAT1 ANKRD36BP2 ANXA11 AP3S2 APOC4 AQP1 ARAP2 ARF1 ARHGAP25 ARSL ASGR1 ASH1L ATG13 ATP2C1 ATP6V1D ATPAF2 ATXN7L1 BABAM2 BBS4 BCR BRCA2 C9 CCDC144A CD3E CDC42
CENPC CEP83 CHD3 CHIC2 CHMP6 CHRNG CHTOP CNOT4 COASY COG7 CROCC DDIT4 DHRS9 DNAJC9 DSP EHD1 EIF4E2 EIF4EBP2 ELK4 EML3 EPS8 ESRRA FAM163A FAM215A FGA
FOXF1 FOXI1 GATA3 GLP2R GZMB HAND2 HFE HIKESHI HPRT1 HSPH1 ICAM3 IFNA2 IGHM INHBA LOC100499177 MACF1 MELK MNAT1 MOK MRPS2 NPBWR2 NPEPL1 NR2F6 NUSAP1 PAPPA2
PCM1 PLS1 PMP22 PMPCA PNLIPRP2 PTK2B RARB RBM15B RBM6 RECK RFX5 SEC61A2 SESN1 SOX11 ST3GAL6 ZMIZ1 ZMYM2 ZNF586 ZNF862
